quercetin DB04216 human GSE15162 sample 3444
Homo sapiens, Enrichr library Drug Perturbations from GEO

Study: GSE15162
Set type: genes differentially expressed after treatment with a drug or compound
Resource: http://www.ncbi.nlm.nih.gov/geo/

Up-regulated or higher (323):
AA06 ACVR2B ADCY8 AGAP2-AS1 AGO3 AGXT2 AKR1B10 AKR1C1 AKR1C3 ALPP ANGPTL6 ANKRD2 ANXA2P1 AP5B1 APBB3 ARHGAP26-AS1 ARHGDIA ASF1A AZU1 BPY2 BSG BTNL3 C19orf81 C1QB C20ORF66
C4orf36 C9orf50 CALR CAND1.11 CAPSL CATSPER1 CCDC102A CCRL2 CD74 CEACAM19 CELA1 CENPT CER1 CETP CFAP126 CFAP276 CFAP97D1 CHADL CHCHD10 CHIT1 CIMAP3 CIROZ CITED1 CNFN CNN1
CNTFR COXFA4L2 CPLX1 CPLX2 CPNE9 CR1L CRACR2B CRCT1 CST6 CTSG CXCL9 CXorf51A CYP1A1 CYP4F11 DCSTAMP DDN DDX17 DEFT1P2 DGCR7 DMBX1 DNAI2 DNASE1L1 DOK2 DRD3 DUSP15
EPHX1 ERRFI1 ETV2 FAM215A FAM236A FANK1 FCGR1CP FGF10 FGF8 FHL3 FICD FKBPL FLJ33544 FMNL2 FMO2 FNDC7 FOXO3B FSCN2 FZD4 GAGE8 GARIN5A GCLC GCLM GDF15 GDF9
GJA10 GJD2 GLA GLTPD2 GNG8 GPAT3 GPR3 GPR37L1 GPR78 GRINA GSC GSG1L GSR GSTA1 GTSF1 GUCA2A H3C2 HAVCR1 HDAC10 HDC HERC5 HGFAC HMGA1 HOXA6 HOXD-AS2
HSH2D HTR3B ICMT-DT IDH1-AS1 IFNB1 IGHG2 IGSF9 IL3 IL37 IL4I1 IL7 IL9 INHBC INKA2-AS1 INO80E IQCF6 IRS4 IRX4 JAG1 KCNJ14 KCNJ5-AS1 KCNK12 KLK14 KNCN KRT75
KRT79 LGALS8-AS1 LIME1 LINC00543 LINC00654 LMNTD1 LOC100128416 LOC100128751 LOC100129069 LOC100129852 LOC100129935 LOC100130744 LOC100131532 LOC100287027 LOC100287587 LOC100287834 LOC100288745 LOC100505490 LOC100506071 LOC100506125 LOC100506319 LOC100506325 LOC100507110 LOC100507168 LOC100507328
LOC100507390 LOC100509558 LOC100509961 LOC100510640 LOC101927257 LOC101928580 LOC101928682 LOC101929196 LOC101929279 LOC101929505 LOC285768 LOC389247 LOC389895 LOC400568 LOC400748 LOC652147 LOC84214 LPO LRIT1 LRRC3 LRRN4 LURAP1L LY6E LYPD6B MARCHF10
MEGF6 MIF-AS1 MIR214 MMP7 MT-ND6 MUCL1 MYH7 MYL9 NBPF20 NEBL-AS1 NHSL2 NKPD1 NKX1-1 NKX2-1-AS1 NMRAL2P NPBWR2 NQO1 NTRK1 NUSAP1 OCIAD2 OR2C1 OR4D2 OSGIN1 P2RY11 PA2G4P4
PAXBP1-AS1 PCDHA3 PCNX3 PCOTH PEG3-AS1 PLEKHA4 PLIN4 PLP2 PODXL2 POU2AF2 PPP1R15A PRSS2 PRSS47P PSAPL1 PTGR1 PWRN2 PYCR3 PYGM RAD51L3-RFFL RBM24 RBPJL RGS9BP RIBC2 RNASEH2A RRP7BP
RTN4RL1 SELENOM SHANK1 SHC1 SIRPG SIX6 SLC15A3 SLC22A12 SLC25A25 SLC33A2 SLC5A11 SLX4IP SNHG9 SOS1 SOS1-IT1 SOX14 SOX21 SPEN SPMIP3 SPP2 SPRR2C SPTBN2 SRRM5 SRXN1 SSX5
ST8SIA2 ST8SIA6-AS1 STIM1 STIMATE SYNGR4 TAF1L TALDO1 TCERG1L TEX44 TGIF1 TGM6 TIMP4 TLX3 TMEM179 TMEM192 TMEM235 TMEM239 TNFRSF13C TNMD TNNT1 TNP1 TOP1 TPO TREM2 TSKU
TSLIG3C TXN TXNRD1 UBQLNL UCN3 UGDH ULBP3 UNKL USP26 UTP20 UTP4 UTS2R VIT WT1-AS XAGE1B YWHAE ZBTB32 ZC2HC1B ZNF155 ZNF177 ZNF280A ZNF474 ZNF669

Down-regulated or lower (277):
UBLCP1, C17orf75, TIMM10B, FEM1C, SNORA72, TAAR8, DNAAF2, PLPP6, MILR1, ZNF776, TMED6, MOAP1, RRM2B, ZBED4, FIGNL1, SCN9A, MT1E, ZNF700, SNHG3, TUBA1A, PRMT9, MICU3, LOC100133315, POGZ, GRIPAP1,
ACAD11, SCAF4, MFSD2B, ZBTB14, C2orf42, ALPK2, ANKRD36, SCAND3, ZC3H12D, AKR1D1, UNC93A, RBM14-RBM4, ZNRF2, RIPPLY3, ASB15, GEN1, TBCCD1, LOC100507773, USP20, LOC153546, LINC00892, ADAT1, LOC439911, ZNF514, DCDC2,
RPS6KC1, LOC728073, VMA22, ZNF83, RFWD3, H2AC6, NAT1, ZNF786, IGDCC4, CCL8, FDFT1, SPTY2D1, TBX4, CYP2W1, DNM1P46, CA5BP1, ZYG11A, DENND6A, GOLGA8B, ERCC6L, PPL, XCR1, ANP32A-IT1, GPT2, CLDN14,
PMM1, DKFZP586B0319, THAP9, LHX4-AS1, AMDHD1, LINC01103, MEAF6, MRPL19, ARL16, NAPB, LOC100287628, LOC100506318, PKD1L1-AS1, TRIM32, USP32P2, RFPL3S, SIAH1, CCNE2, WDR13, SOWAHA, DLEU2L, CYP20A1, CLRN1-AS1, GUSBP3, ABCG5,
NAIP, NBPF12, ZSWIM3, POLG2, DFFB, FKTN, LOC100288675, PLK2, EOGT, N4BP2, NEDD4, FAM220A, GOLGA6L5P, TNFSF10, MINDY2, CHAMP1, PEX12, THAP1, SUZ12P1, SLC37A3, FOXO4, SMG1P5, ZFP69B, LOC728819, FDXACB1,
DIS3L, TXNIP, SLC41A1, MAGEE1, NBEA, ZBTB8A, DRC10, MIR570HG, SRSF6, LIPG, LOC100507603, FMO5, ATG14, ALMS1-IT1, SYDE2, LOC100132884, LOC286052, ZC3H12C, SLC30A10, LOC100507263, BRD1, ERV3-2, CAPN7, HMGCR, CHST15,
MIR4453HG, CHUK, STARD9, METTL2B, KRT5, GNE, TSPAN8, RASA4, POMT1, FLJ45482, LOC100505622, C2orf76, CCDC91, LRRC57, IVNS1ABP, FLJ44896, LOC100131015, NBPF1, HTR1F, FANCL, FAM194C, POT1, EBF4, ZFYVE16, GIN1,
DAPK1-IT1, INHBE, LOC100288092, TTC19, PRPF39, LOC729218, KCNA7, S100PBP, DORIP1, MACIR, PTPRH, MYSM1, WNT8B, C3orf70, FAM156B, TAC4, LOC729088, HNRNPU, PIP4K2C, ANKLE1, SPIN4, NTN4, SCAMPER, HINT3, BARD1,
TRIM16, FBLL1, JADE3, DKK1, LOC100506090, CYP7A1, SNORD104, LINC00567, LOC100287813, INTU, COL16A1, OR5P2, KIAA1586, H3C10, MARCHF3, ZNF30, ZNF70, PDIK1L, AKIP1, LINC00323, FUNDC1, TOGARAM1, ENPP2, CYP4F2, LOC100506761,
AIG1, NCEH1, KBTBD4, ZNF469, RNF138, CMTR2, MAGEB3, ARSI, GPR137B, YEATS4, C3orf52, RASA1, NEK7, ADRA2A, CCDC183, LOC114224, ARL4A, PRKXP1, SFTA2, PRELID3A, TAF1A-AS1, STARD4, MIR210HG, NFE2, TTTY2B,
ATP8B1, PRKY, TXNDC16, PRR15L, LY96, UNC5CL, H1-2, SERTAD3, LOC200772, TUBA4B, HMGCS1, ZNF766, HEATR3, LOC646934, LOC286437, ZNF268, LOC285812, AFDN-DT, ZNF300, SHPRH, SCARNA17, LOC101928797, ANGPTL8, ZNF180, CUL2,
FAM13B, UGT2A3
